# BE-28-QT65_0.01uM

Organism: Homo sapiens
Source: Harmonizome dataset NIBR DRUG-seq U2OS MoA Box Gene Expression Profiles
Set type: drug perturbation
Association: gene-drug perturbation associations by differential expression of gene following drug perturbation
Measurement: gene expression by RNA-seq

Dose=0.01uM, Cgs 26303, Endothelin-Converting Enzyme (ECE) Inhibitors;Neprilysin (Enkephalinase, Neutral Endopeptidase, NEP) Inhibitors targeting ECE1, MME, ECE2 (Novartis, 132968)

Increased expression (23):
PGP PPDPF RPS11 POLR2F MYL6 PSMC3 IGFBP1 TNNT1 MYL2 RUVBL2 TPM2 OXA1L RPLP0 COX7C PRRX2 TMEM258 CUEDC2 APRT GNG5 DAD1 RBM8A MRPL14 TECR

Decreased expression (56):
ASRGL1, FXR1, DGKZ, SUPT7L, USP42, VPS8, ARF6, ZNF32, PPP1R11, TMEM167A, TENT5B, ERLEC1, TOP2B, TRNT1, CAMSAP1, KIF4A, ID1, NBDY, CCDC14, PIGG, SEC23A, NUP54, ZRANB1, EID2, BBS4,
RBM18, TRADD, OGFRL1, CELF1, ANXA5, ARHGAP35, HILPDA, TSC22D1, NSMCE3, SFXN1, KAT2A, ANXA4, RPS6, NUDT4, TPCN2, TUT4, NDUFAF2, CLN8, PTPN3, LANCL2, ARFGEF2, POLGARF, API5, CERS2, SERF2,
DCBLD2, MAPK8, GUF1, IGFBP7, TSLIG3B, NSD1

Link: https://pubchem.ncbi.nlm.nih.gov/compound/132968
